Markers Of Superior Olivary Complex In Pontine Tegmentum PMID22996553
Mus musculus, Enrichr library HDSigDB Mouse 2021

Study: PMID:22996553
Set type: gene signatures collected for Huntington's disease research
Resource: https://www.hdinhd.org/

Genes (73):
- Cdkn1c (cyclin dependent kinase inhibitor 1C)
- Unc5b (unc-5 netrin receptor B)
- Fstl1 (follistatin-like 1)
- Slc6a5 (solute carrier family 6 (neurotransmitter transporter, glycine), member 5)
- Lgi2 (leucine-rich repeat LGI family, member 2)
- Smpx (small muscle protein, X-linked)
- Fa2h (fatty acid 2-hydroxylase)
- Gata2 (GATA binding protein 2)
- En1 (engrailed 1)
- Cndp1 (carnosine dipeptidase 1)
- Gjb1 (gap junction protein, beta 1)
- Pmaip1 (phorbol-12-myristate-13-acetate-induced protein 1)
- Foxf1 (forkhead box F1)
- Ank1 (ankyrin 1, erythroid)
- Stac (src homology three (SH3) and cysteine rich domain)
- Fmod (fibromodulin)
- Myh11 (myosin, heavy polypeptide 11, smooth muscle)
- Ppp1r17 (protein phosphatase 1, regulatory subunit 17)
- Kcnh8 (potassium voltage-gated channel, subfamily H (eag-related), member 8)
- Ccbe1 (collagen and calcium binding EGF domains 1)
- Kdf1 (keratinocyte differentiation factor 1)
- Tmem139 (transmembrane protein 139)
- Epn3 (epsin 3)
- Cdh19 (cadherin 19, type 2)
- Plk5 (polo like kinase 5)
- Enpp6 (ectonucleotide pyrophosphatase/phosphodiesterase 6)
- Rspo2 (R-spondin 2)
- Kcnab3 (potassium voltage-gated channel, shaker-related subfamily, beta member 3)
- Mgp (matrix Gla protein)
- Mafb (MAF bZIP transcription factor B)
- Ccn1 (cellular communication network factor 1)
- Parm1 (prostate androgen-regulated mucin-like protein 1)
- Trpc3 (transient receptor potential cation channel, subfamily C, member 3)
- Atf3 (activating transcription factor 3)
- Tmem215 (transmembrane protein 215)
- Slc5a11 (solute carrier family 5 (sodium/glucose cotransporter), member 11)
- Mettl21c (methyltransferase 21C, AARS1 lysine)
- Klk1b3 (kallikrein 1-related peptidase b3)
- Adm (adrenomedullin)
- Klf4 (Kruppel-like transcription factor 4 (gut))
- Tnnt1 (troponin T1, skeletal, slow)
- Adamts4 (ADAM metallopeptidase with thrombospondin type 1 motif 4)
- Klf2 (Kruppel-like transcription factor 2 (lung))
- Sh3rf2 (SH3 domain containing ring finger 2)
- Pvalb (parvalbumin)
- Ngfr (nerve growth factor receptor (TNFR superfamily, member 16))
- Galnt6 (polypeptide N-acetylgalactosaminyltransferase 6)
- Zfp36 (zinc finger protein 36)
- Lpl (lipoprotein lipase)
- Mitf (melanogenesis associated transcription factor)
- Gas2 (growth arrest specific 2)
- Olfml2a (olfactomedin-like 2A)
- Oxgr1 (oxoglutarate (alpha-ketoglutarate) receptor 1)
- Diras1 (DIRAS family, GTP-binding RAS-like 1)
- Plp1 (proteolipid protein (myelin) 1)
- Acan (aggrecan)
- Fhl5 (four and a half LIM domains 5)
- Azgp1 (alpha-2-glycoprotein 1, zinc)
- Lag3 (lymphocyte-activation gene 3)
- Krt33a (keratin 33A)
- Sh3bp4 (SH3-domain binding protein 4)
- Inhbb (inhibin beta-B)
- Best1 (bestrophin 1)
- Slc45a3 (solute carrier family 45, member 3)
- Thsd4 (thrombospondin, type I, domain containing 4)
- Lamp5 (lysosomal-associated membrane protein family, member 5)
- Pcp4 (Purkinje cell protein 4)
- Sinhcaf (SIN3-HDAC complex associated factor)
- Tpbg (trophoblast glycoprotein)
- Slc4a11 (solute carrier family 4, sodium bicarbonate transporter-like, member 11)
- Chrna2 (cholinergic receptor nicotinic alpha 2 subunit)
- Asb2 (ankyrin repeat and SOCS box-containing 2)
- Hs3st1 (heparan sulfate (glucosamine) 3-O-sulfotransferase 1)
